NP2 Neural Progenitor Cell Markers PMID30078729
Mus musculus, Enrichr library HDSigDB Mouse 2021

Study: PMID:30078729
Set type: gene signatures collected for Huntington's disease research
Resource: https://www.hdinhd.org/

Genes (40):
- Cacng2 (calcium channel, voltage-dependent, gamma subunit 2)
- Cbln1 (cerebellin 1 precursor protein)
- Clvs1 (clavesin 1)
- Cnr1 (cannabinoid receptor 1)
- Cntnap2 (contactin associated protein-like 2)
- Crabp1 (cellular retinoic acid binding protein I)
- Ebf2 (early B cell factor 2)
- Fgd5 (FYVE, RhoGEF and PH domain containing 5)
- Gpr22 (G protein-coupled receptor 22)
- Gprin1 (G protein-regulated inducer of neurite outgrowth 1)
- Hoxa3 (homeobox A3)
- Hoxa4 (homeobox A4)
- Hoxa7 (homeobox A7)
- Hoxb2 (homeobox B2)
- Hoxb6 (homeobox B6)
- Hoxb8 (homeobox B8)
- Hoxc4 (homeobox C4)
- Hoxd3 (homeobox D3)
- Lamp5 (lysosomal-associated membrane protein family, member 5)
- Lhx5 (LIM homeobox protein 5)
- Mab21l1 (mab-21-like 1)
- Mab21l2 (mab-21-like 2)
- Ncs1 (neuronal calcium sensor 1)
- Nefl (neurofilament, light polypeptide)
- Neurod6 (neurogenic differentiation 6)
- Nhlh2 (nescient helix loop helix 2)
- Nrn1 (neuritin 1)
- Nyap1 (neuronal tyrosine-phosphorylated phosphoinositide 3-kinase adaptor 1)
- Pbx3 (pre B cell leukemia homeobox 3)
- Pou4f1 (POU domain, class 4, transcription factor 1)
- Rem2 (rad and gem related GTP binding protein 2)
- Scrt1 (scratch family zinc finger 1)
- Serpini1 (serine (or cysteine) peptidase inhibitor, clade I, member 1)
- Slc17a6 (solute carrier family 17 (sodium-dependent inorganic phosphate cotransporter), member 6)
- Slco5a1 (solute carrier organic anion transporter family, member 5A1)
- Socs2 (suppressor of cytokine signaling 2)
- Spock1 (sparc/osteonectin, cwcv and kazal-like domains proteoglycan 1)
- Tesl2 (testin LIM domain protein like 2)
- Tlx3 (T cell leukemia, homeobox 3)
- Vstm2l (V-set and transmembrane domain containing 2-like)
